Gene list: A549 QUERCETIN 1ΜM 24H
Species: Homo sapiens
Database: Enrichr library Sciplex Drug Perturbation Signatures 2025
Set type: genes differentially expressed after treatment with a drug or compound
Resource: https://jaspar.elixir.no/

Up-regulated or higher (499):
ACTG1, TNPO3, PNN, HSD17B12, PPP4R3B, HSP90B1, KLF12, EIF5B, PAK4, KDM5C, TEAD1, DCP1A, SLMAP, EXOC4, AGR2, GSTP1, LAPTM4B, SRRM2, NUP160, HECTD1, MMS22L, IRAK1, PRKCI, ARHGAP35, MFSD6,
CTNNA3, CANX, CD151, ROCK1, RPLP1, PHF14, POLR1A, SNRPB, GCLM, RNF167, PARPBP, TAGLN2, PLD5, AKR1C3, CCDC88A, WDR76, RANBP2, MLLT3, FTL, NRP1, BCCIP, YWHAE, ALDH1A1, NTN4, ALDH3A1,
VAPB, MINPP1, FNDC3A, TET2, CHD4, EPRS1, RPS21, TTBK2, AP2B1, ACTN4, DIS3L, B4GALT5, ARPC3, GOLIM4, UCK2, GNPDA1, EIF3A, DNAJC5, RHOA, BRCA1, CNOT9, LMBR1, TM4SF4, CDC25C, ATRAID,
DIDO1, TPM4, HMMR, GANAB, HSF1, OS9, UBASH3B, TOP2A, ZBTB43, EMC8, SOS2, RABGAP1L, SH3RF1, PLEC, NFIA, CLSPN, ZNRF2, ALCAM, PRDX1, COA1, CEACAM6, TMPO, RPL36A, PRMT1, TASOR2,
EP400, NEIL3, ABCG2, UBE2M, CACNB4, LMF2, HSPB1, SND1, CFAP44, RPS11, SFTPA2, TMED2, CCT2, SREBF2, KRT7, ITGB1, CMC2, ECHDC2, PCYOX1, H2AZ2, EIF4G3, TFAP2C, GXYLT1, SLC7A6, MGST1,
ZNF106, GABRB3, RPL8, EGFR, MYOF, NOL10, RPS3, ZDHHC17, RPL39, FBL, HSP90AA1, VCP, MSRB3, HNRNPH1, AFF4, ATAD1, FANCI, STAU2, SLIT3, TJP1, ITGA2, FTH1, TUFM, MAN2A1, CDC40,
SUMO2, GAPDH, PFKP, SMARCC2, KRT8, BPNT2, NIN, GPATCH8, KDM1A, COX8A, SNX24, DIP2A, SMIM44, ALS2, PGRMC1, YWHAB, FGD6, TFCP2, RRM1, RAB7A, PHLPP2, MPG, CTSD, PCNX4, NOLC1,
ASXL2, PLPP2, LRRC28, TFRC, SLC7A5, TARBP1, PFDN2, RREB1, SERPINB6, CREBBP, HSPA5, MPRIP, ATG4B, GPRC5A, CLSTN1, ZC3HAV1, MAML2, KDELR2, BRIP1, IKBIP, CENPI, RPL23A, KIF14, DDOST, EMC7,
RDX, SF3B2, TICRR, TCERG1, BCLAF1, ENO1, REEP5, LMNB2, DNAJC1, PHACTR4, VPS29, RPS29, SETX, SMC1A, MARK2, PUM2, FLNB, UCHL1, ACTR2, ULK4, PTPRS, PSMD1, MTCH2, KPNA3, XBP1,
NBEA, RPL18, RERE, CSPP1, MYRF, RUVBL1, CENPF, TBC1D9, EIPR1, SLC1A5, PDIA6, SERGEF, HNRNPR, TMEM117, TSKU, PCDH9, AGAP1, EZR, PLEKHA8, APLP2, PPIB, PPP2R5E, SENP6, PIP5K1A, NAAA,
SMYD4, TBC1D4, ERGIC3, APPBP2, RPL27, SIL1, PA2G4, DNMT1, RSRC1, EFNA5, G6PC3, PRKACB, MIS18BP1, LRPPRC, DLG1, SSR2, RBM26, RPSA, WASHC2C, FANCL, KPNA2, AKR1C1, RPL13A, SHLD2, MCPH1,
UGGT2, NEBL, FAU, XPO7, PIEZO1, POU2F1, UBXN2A, ADAM9, BUD23, MIB1, ENAH, GPHN, BAZ1A, RPL32, CD59, ATAD2, MRPS7, CRYBG3, TPR, BSG, RPL35A, POLR2L, RAB11FIP1, DOCK10, MPDU1,
ACACA, MRPL13, DCLK2, UBE2E1, TUBB6, G3BP1, ZZEF1, EHBP1L1, TRAPPC1, GLG1, GABPB1, LRP10, CMSS1, CCNT1, MYCBP2, RNF181, TNS3, ZNF367, PSMA1, FLNA, VIM, RRBP1, SLC31A1, UTRN, LDLR,
COX7A2, RPL38, YY1, NCOA7, RUVBL2, KMT2A, WNK1, HNRNPA2B1, ID1, RAD21, EIF3K, RPS12, TXN2, GPAA1, MAP7, ANXA1, KIF18B, BASP1, PDE1A, CEMIP, ADIPOR2, GNAQ, TLN1, NHSL1, MAFG,
KRT18, NDUFS1, PI4KB, KNTC1, NUP155, SCAMP4, ADGRG6, DPP8, CTDSPL, PRRC2C, NRCAM, SHTN1, FARP2, EMP2, REEP4, NEDD8, EFR3A, NEDD9, PCBD2, NUB1, RAB10, ZFHX3, LYPLA1, USP48, PPFIA1,
POLA1, PSMD8, CNOT2, BLVRB, SEMA4G, DLG5, MCM4, MCM8, EIF4G2, RPL30, TMEM184A, EIF4G1, FADS2, RPS2, PRC1, EIF2B2, DDB1, DIAPH2, IKBKB, SLC2A1, MUC5B, NR3C1, MRPS26, CDC6, MCM9,
ST6GAL2, USP9X, ZNF532, ST3GAL2, RILPL1, KPNB1, PFN1, BTN3A3, MINK1, RXYLT1, PARD6B, RBL1, LAPTM4A, SPATS2L, BCAS4, DHX33, MYO9B, RPS8, RTTN, INPP4B, CRTAP, DENND5A, FNBP1L, MED13, PCED1B,
CCNI, POLA2, FDFT1, SPTBN1, GGA3, TRIM28, TMEM135, TTLL10, RUSC2, KDELR1, PAWR, SPTAN1, KRT81, TSG101, GCLC, YARS1, PPDPF, QSER1, DDRGK1, CAND1, SCFD2, PCDHGA5, PKP4, H4C3, SRGN,
EPB41, RACK1, NUSAP1, WDR72, SPTLC2, STT3B, ILKAP, ZNF787, TRIM33, S100A10, SLC25A1, TBC1D17, KPNA6, POFUT1, CKAP4, IQGAP1, PSMA7, SRSF4, EEF2, HPCAL1, CBFB, SLC7A11, TM4SF1, RPS7, PARD3,
NEK6, RFX7, CYP2S1, TXNRD1, IER5L, BRCA2, PLEKHH2, KATNBL1, SLX4IP, RECQL5, SLC3A2, CENPE, EDN1, SLC16A1, ITGB3BP, DHTKD1, ATP5F1B, EIF4B, RPLP2, AKAP11, HSPBP1, LCLAT1, NIPA1, AOPEP

Down-regulated or lower (498):
TPCN1, GON4L, MAP2K2, PIK3CB, SELENOF, ETV6, PNKD, URI1, LPP, DNAAF9, GBE1, RC3H2, PPARG, ATRX, GRAMD1B, CPEB2, SENP5, PHYKPL, TACC1, ELOF1, ICE1, CLCN3, SEZ6L2, PDS5A, MOSMO,
AKT3, USP3, SOAT1, REST, RUNX1, UBA2, CLASP1, RANBP10, NCOA3, UBE2H, PBX1, ABHD3, TKT, TRPM7, HIPK2, DARS1, YAP1, STRN3, FGFR4, MAP3K13, CPNE8, TNFSF15, PRNP, B4GALT1, GCNT2,
NR4A2, ABTB3, CEP89, ASAP1, PAPPA, CCDC6, ZKSCAN1, HNRNPU, SLC36A4, COBL, YBX3, ARHGAP26, ANXA5, PDE10A, IARS2, GTF2I, BRD2, THOC2, GPCPD1, KIF5B, POC1B, ADAR, UPF3B, DENND4A, ZNF644,
NINL, VPS54, RRAS2, ELMO1, SIN3A, THSD7A, RPS19, BCL9L, SIDT1, CDK8, ZNF148, ACIN1, ARFIP1, TGIF1, BIRC6, SMAD2, TRAPPC10, ETF1, CDK12, PTPRA, RCOR1, CUX1, CFLAR, URB1, PPFIBP1,
MED15, PIAS1, CNOT10, CCDC150, NUFIP2, SERPINA2, ZCCHC7, IL6ST, SERINC5, RBM6, BMPR1B, GALNT10, NAA25, NEDD4, OGA, SLC7A7, SSH2, EIF4A1, NCOA2, FGFR1, TNRC6B, PTPRG, SNX1, PAQR5, PRTG,
NR6A1, EEF1D, HKDC1, MCU, BABAM2, PIGG, PPP4R1, ANAPC1, NAA50, CERS6, SLC2A3, RNF19A, TRIO, BICD1, ETFA, POFUT3, MORF4L1, CDC42BPA, ERBIN, ARID4B, ZSWIM6, PKM, CRTC3, MEGF9, PDE4D,
UGDH, G3BP2, NCAPG, SPAG9, SFMBT1, SLC25A13, NEO1, DIPK1A, PTPRJ, MLPH, LRP6, RANBP17, GOLPH3L, RSPO3, WWTR1, NBEAL1, MTA3, SEPTIN9, EHBP1, IMMP2L, MYO18A, NIBAN2, TRPC1, EIF5, DYNC1LI1,
MDM2, MRPL19, INVS, LPGAT1, NDUFS8, PKN2, RBM39, COL5A2, SOX4, COL4A3, GAPVD1, PPP3CA, SARS2, ECPAS, TOP3A, PLEKHA5, METTL16, TCF12, DENND5B, COQ10B, MTHFD1L, RAB1A, CTNNA1, RABGAP1, TBCK,
TANC2, MICU1, USP32, SIPA1L3, TNS4, HP1BP3, TFPI, MAPK6, HNF1A, TMEM120B, GEN1, WWC2, PDLIM5, FBXL17, STX8, MTUS1, IMMT, DDIT3, MPP3, ZNF652, KAT6A, RSF1, RPL37, SEC63, FAF2,
EXOC6B, ZBTB20, CDS2, APP, USP8, VTI1A, NFAT5, TM9SF3, SLC67A1, PCSK5, SON, ATP2B1, PHF21A, FBXO21, CPPED1, FNBP1, HIP1, ERC2, CEBPZOS, LUZP1, PRKAA1, ACBD6, HSPA9, SREBF1, KDM2A,
JMJD1C, RB1CC1, IP6K1, BMERB1, CNTNAP3B, IBTK, HLTF, CLDN2, RAB35, RHPN2, NFX1, LRP5, PARD3B, GOSR1, PHLPP1, ZMYM2, TMC5, ABCC3, MBD5, ATP1B1, SQSTM1, LIPH, N4BP2L2, ZZZ3, NCEH1,
MRTFB, GOLGA4, SEPTIN6, SUMF1, SEL1L3, TNKS2, WDFY3, TBC1D8, ARHGEF28, SPINT2, ITGB5, KTN1, CSNK2A2, MYO1E, OGDH, BCL11B, FGG, PSMD5, GTF3C2, UBE2K, PDGFD, MZF1, YIPF6, KATNIP, PRSS23,
LCOR, BCL2L1, EXT1, YIPF4, UBL4A, ANO6, GOLGB1, IGF2BP3, TRA2A, GNE, THSD4, EXOC6, ANXA4, RIOK3, KDM5B, PLCB4, PRKCA, UBE2G1, HDAC8, SUZ12, AGFG1, DIP2B, BCAS3, CCDC91, ARHGAP5,
CHD1L, MTPN, CEP95, FCGBP, MAPK8, NRG1, USP25, CAMKMT, FHIT, RTN4, GALM, EIF2AK1, KIF13A, GPR135, RAP1B, PIGU, SLC25A2, MAP4K3, TNRC18, SRBD1, MACROD2, UHRF2, SERINC3, DNMBP, ARL15,
CFDP1, GALNT1, MAP1B, CBL, FBXW7, KIAA1958, CTSL, NEK9, TTC28, SDCCAG8, RIC8B, TBC1D22A, CLIP2, PTPN12, MAP3K8, RALGAPB, MED29, CAPNS1, MEF2D, COP1, ECE1, FN1, TAX1BP1, ZRANB3, GSR,
CLIP1, SCD, PDZD8, CDR2, PPP1R12B, SYNJ2, MAPK1, FBXO28, CAMK2D, ATP6V0A1, IARS1, HERC1, ATE1, THRAP3, AGO3, FOXK1, TSPAN14, PLCB1, SLC2A13, RPAP2, ABCC4, RBM33, TUT7, DHRS3, AKAP12,
MVP, SUPT5H, MAST4, VMP1, UBE2D2, SHANK2, WASHC4, RBM47, PI4KA, CST3, CMIP, PTPN11, HNRNPK, PDS5B, TOM1L2, BCAS1, DENND4C, LARGE1, LMTK2, OLA1, ANKIB1, PPP6R2, TENM3, LSM14A, SUCLG2,
ATRN, MEF2A, TTC19, EIF2AK2, ORAI2, RPL29, EIF2S2, ABL2, LIMD1, CP, POTEF, USP36, PDE3A, CBFA2T2, BDP1, GDF15, IL1R1, RIC1, R3HDM1, AP1G1, LITAF, LRBA, HDLBP, PPP1R9A, SLC9A8,
HIF1A, CYP24A1, TP63, AP2S1, LRRFIP2, TNFRSF10B, ECH1, FRMD3, COL4A5, EPC1, BMPR2, RALGAPA1, MAML3, CLINT1, ABLIM1, RORA, PMEPA1, TOP1, CHD1, ABHD17C, SLC38A1, SUGP2, ABHD2, CCAR1, MAP3K2,
RPN1, DHX32, GPC6, PLCH1, ZNRF3, PRPF38B, TPD52L1, CSGALNACT1, DIS3L2, CCNY, UBN2, SOS1, HIBADH, MFSD11, SH2D4A, PTGR1, SSR1, PAPOLA, PHKB, ATP2A2, SRFBP1, CDK13, PTPRK
